Organism: Homo sapiens
Source: Enrichr library LINCS L1000 Chem Pert
Set type: genes differentially expressed after treatment with a drug or compound
Resource: https://clue.io/

Up-regulated or higher (16):
CDKN1A CYFIP2 DDB2 DEFB1 FDXR GADD45A H3-3B PTP4A1 RPS27L SEMA3C SESN1 SLC1A1 TNFRSF10B TRIM2 YPEL5 ZMAT3

Down-regulated or lower (4):
- HMGB2 (high mobility group box 2)
- MAFB (MAF bZIP transcription factor B)
- RARRES1 (retinoic acid receptor responder 1)
- TFF3 (trefoil factor 3)

Set: LJP008 A549 24H-CX-5461-0.37
